Screen: Regulation of cancer cell response to immune system in 4T1, BALB/c VS. BALB/c Foxn1nu/nu hosts
Species: Mus musculus
Database: BioGRID ORCS
Description: Authors inspected sgRNAs depleted from tumors in wild-type immunocompetent hosts compared to nude immunodeficient mice to reveal key genes promoting immune evasion in 4T1 cancer cells|Significant negative score indicates depletion of sgRNA in wt compared to immuno-deficent host, significant positive score indicates enrichment of sgRNA in wt compared to immuno-deficient host
Cells: 4T1 (Breast Adenocarcinoma Cell Line)
Setup: Implantation to Mouse Model, 16 Days, BALB/c VS. BALB/c Foxn1nu/nu hosts
Phenotype: tumorigenicity
Library: MusCK (CRISPRn, knockout, Cas9)
Format: in vivo, positive and negative selection
Genes scored: 4776
Analysis: MaGeCK
Hit criterion: Score.2 (p-Value) < 0.001 OR Score.4 (p-Value) < 0.001
Study: Wang X (2021), PMID 34582788

Hits (12):
- Trim24 (tripartite motif-containing 24): MAGeCK neg score 6.29e-06
- Prkaca (protein kinase, cAMP dependent, catalytic, alpha): MAGeCK neg score 2.91e-05
- Ppil1 (peptidylprolyl isomerase (cyclophilin)-like 1): MAGeCK neg score 4.22e-05
- Zmym2 (zinc finger, MYM-type 2): MAGeCK neg score 4.39e-05
- Rpl7l1 (ribosomal protein L7-like 1): MAGeCK neg score 7.34e-05
- Usp39 (ubiquitin specific peptidase 39): MAGeCK neg score 8.66e-05
- H2ac19 (H2A clustered histone 19): MAGeCK neg score 0.000109
- Psmb7 (proteasome (prosome, macropain) subunit, beta type 7): MAGeCK neg score 0.00013
- Nkx3-1 (NK3 homeobox 1): MAGeCK neg score 0.377
- Kifc2 (kinesin family member C2): MAGeCK neg score 0.403
- Bcan (brevican): MAGeCK neg score 0.588
- Sox4 (SRY (sex determining region Y)-box 4): MAGeCK neg score 0.99
